CPC006 HEPG2 6H-imodium-10.0
Homo sapiens, Enrichr library LINCS L1000 Chem Pert

Set type: genes differentially expressed after treatment with a drug or compound
Resource: https://clue.io/

Up-regulated or higher (58):
- CDC14B (cell division cycle 14B)
- ADAM10 (ADAM metallopeptidase domain 10)
- GNB5 (G protein subunit beta 5)
- CR2 (complement C3d receptor 2)
- DSG2 (desmoglein 2)
- BATF (basic leucine zipper ATF-like transcription factor)
- IFT122 (intraflagellar transport 122)
- LMF2 (lipase maturation factor 2)
- PTMA (prothymosin alpha)
- CLCN7 (Cl-/H+ antiporter 7)
- GTF2H2B (general transcription factor IIH subunit 2B (pseudogene))
- NR4A2 (nuclear receptor subfamily 4 group A member 2)
- ZNF84 (zinc finger protein 84)
- DCAF11 (DDB1 and CUL4 associated factor 11)
- SPP1 (secreted phosphoprotein 1)
- IDH2 (isocitrate dehydrogenase (NADP(+)) 2)
- NAXD (NAD(P)HX dehydratase)
- EIF3J (eukaryotic translation initiation factor 3 subunit J)
- CLPX (caseinolytic mitochondrial matrix peptidase chaperone subunit X)
- CEP104 (centrosomal protein 104)
- PLPBP (pyridoxal phosphate binding protein)
- ATP11B (ATPase phospholipid transporting 11B (putative))
- ZRSR2 (zinc finger CCCH-type, RNA binding motif and serine/arginine rich 2)
- DNTTIP2 (deoxynucleotidyltransferase terminal interacting protein 2)
- CD55 (CD55 molecule (Cromer blood group))
- DLGAP1 (DLG associated protein 1)
- CYP2E1 (cytochrome P450 family 2 subfamily E member 1)
- DKFZP434A062 (uncharacterized LOC26102)
- CORO1A (coronin 1A)
- TGM2 (transglutaminase 2)
- H2BC8 (H2B clustered histone 8)
- AP3S2 (adaptor related protein complex 3 subunit sigma 2)
- EPS8L1 (EPS8 signaling adaptor L1)
- APMAP (adipocyte plasma membrane associated protein)
- ZNF839 (zinc finger protein 839)
- CD40 (CD40 molecule)
- GMNN (geminin DNA replication inhibitor)
- RASA1 (RAS p21 protein activator 1)
- BTF3P11 (basic transcription factor 3 pseudogene 11)
- SLC38A7 (solute carrier family 38 member 7)
- GPR12 (G protein-coupled receptor 12)
- INHBE (inhibin subunit beta E)
- SPIDR (scaffold protein involved in DNA repair)
- POLR1HASP (POLR1H antisense, pseudogene)
- PTPRC (protein tyrosine phosphatase receptor type C)
- NFIB (nuclear factor I B)
- ZNF83 (zinc finger protein 83)
- AGRN (agrin)
- MLN (motilin)
- ZNRF4 (zinc and ring finger 4)
- PPP1R14B (protein phosphatase 1 regulatory inhibitor subunit 14B)
- EP400 (E1A binding protein p400)
- MARS1 (methionyl-tRNA synthetase 1)
- ZNF93 (zinc finger protein 93)
- GYG2 (glycogenin 2)
- CHRDL1 (chordin like 1)
- CDH3 (cadherin 3)
- CACYBP (calcyclin binding protein)

Down-regulated or lower (32):
ASB6, EID1, DNAL4, APOOL, APRT, PLSCR1, ABCB6, DPT, FOXG1, BLK, BCKDK, ATF7IP, PHC1, CETN3, EIF4E2, ARHGAP25, ACOX1, RAB11FIP2, DNASE2, ARIH1, REX1BD, ATF5, DNASE1L2, KRT5, GP9,
IGFALS, PDE4DIP, RRN3, CARMIL1, ABCF3, CASP2, HADHB
